Organism: Homo sapiens
Source: Harmonizome dataset Tahoe Therapeutics Tahoe 100M Perturbation Atlas
Set type: drug perturbation
Association: gene-drug perturbation associations by differential expression of gene following drug perturbation
Measurement: gene expression by RNA-seq

Increased expression (100):
SPARC, FBN1, DCBLD2, HSP90AB1, FNDC3B, STC1, CD44, SCD, ITGB1, APP, TNIP1, SOD2, GPC6, PHLDA1, MT2A, SEPTIN9, COL1A2, PKM, TXNIP, COL5A2, FTH1, ATP13A3, ARRDC3, C1D, MYH9,
COL3A1, CD99, SFTPA2, NFE2L1, DPYSL3, UAP1, UBC, SDC4, KLF7, NHS, B2M, NAP1L1, EEF2, SQSTM1, PALM2AKAP2, RHOBTB3, DSCAM, ACTN4, HUWE1, OPTN, NFIX, NPM1, VEGFA, MCL1, PRRC2C,
NDRG1, AKT3, PSD3, RTN4, POLR2A, SRRM2, ERRFI1, C1GALT1, CLU, MYADM, FADS2, TNFAIP2, ADAM9, RNF145, VMP1, PCBP2, BNIP3L, LAMB1, PRKCSH, PPFIBP1, EGLN1, XPO1, CLIC4, HLA-B, NAMPT,
WWTR1, CALM1, HLA-E, CYLD, SSBP2, TGFBR1, ZBTB7C, TNRC6A, CTNNB1, CTSB, TGFB1, PICALM, BIRC3, SLC6A6, EPAS1, MBNL2, PABPC1, NFAT5, BRD4, SET, ASH1L, SLC2A3, CD46, ZNF207, MNT

Decreased expression (100):
- IGFBP3 (insulin like growth factor binding protein 3)
- ADAMTS6 (ADAM metallopeptidase with thrombospondin type 1 motif 6)
- CDH13 (cadherin 13)
- HSPA5 (heat shock protein family A (Hsp70) member 5)
- KCNQ5 (potassium voltage-gated channel subfamily Q member 5)
- PODXL (podocalyxin like)
- TRIO (trio Rho guanine nucleotide exchange factor)
- SLC39A11 (solute carrier family 39 member 11)
- FN1 (fibronectin 1)
- ABI3BP (ABI family member 3 binding protein)
- TMSB10 (thymosin beta 10)
- COL5A1 (collagen type V alpha 1 chain)
- CACNA2D3 (calcium voltage-gated channel auxiliary subunit alpha2delta 3)
- SERPINE1 (serpin family E member 1)
- COL8A1 (collagen type VIII alpha 1 chain)
- VIM (vimentin)
- CSTB (cystatin B)
- ZC3HAV1 (zinc finger CCCH-type containing, antiviral 1)
- S100A10 (S100 calcium binding protein A10)
- LOX (lysyl oxidase)
- MAP1B (microtubule associated protein 1B)
- AHNAK (AHNAK nucleoprotein)
- PRSS23 (serine protease 23)
- SAMD9 (sterile alpha motif domain containing 9)
- NAV1 (neuron navigator 1)
- IFIT2 (interferon induced protein with tetratricopeptide repeats 2)
- DGKG (diacylglycerol kinase gamma)
- IFIT3 (interferon induced protein with tetratricopeptide repeats 3)
- MAP4K4 (mitogen-activated protein kinase kinase kinase kinase 4)
- SORBS2 (sorbin and SH3 domain containing 2)
- DIRAS3 (DIRAS family GTPase 3)
- RPS6KA2 (ribosomal protein S6 kinase A2)
- CALR (calreticulin)
- CDC42EP3 (CDC42 effector protein 3)
- ABCA1 (ATP binding cassette subfamily A member 1)
- FSTL1 (follistatin like 1)
- SEMA5A (semaphorin 5A)
- LRRFIP1 (LRR binding FLII interacting protein 1)
- FLT1 (fms related receptor tyrosine kinase 1)
- AKAP12 (A-kinase anchoring protein 12)
- S100A6 (S100 calcium binding protein A6)
- PBX3 (PBX homeobox 3)
- DCLK2 (doublecortin like kinase 2)
- SIPA1L3 (signal induced proliferation associated 1 like 3)
- ANKRD11 (ankyrin repeat domain 11)
- LRRC17 (leucine rich repeat containing 17)
- EGFR (epidermal growth factor receptor)
- HSP90B1 (heat shock protein 90 beta family member 1)
- EFNA5 (ephrin A5)
- CYTH3 (cytohesin 3)
- GBE1 (1,4-alpha-glucan branching enzyme 1)
- MACF1 (microtubule actin crosslinking factor 1)
- CAVIN1 (caveolae associated protein 1)
- FNDC3A (fibronectin type III domain containing 3A)
- PLXNA2 (plexin A2)
- OASL (2'-5'-oligoadenylate synthetase like)
- FRMD4A (FERM domain containing 4A)
- SH3KBP1 (SH3 domain containing kinase binding protein 1)
- RIGI (RNA sensor RIG-I)
- ABL2 (ABL proto-oncogene 2, non-receptor tyrosine kinase)
- SPDL1 (spindle apparatus coiled-coil protein 1)
- ISG15 (ISG15 ubiquitin like modifier)
- CEP170 (centrosomal protein 170)
- TOX (thymocyte selection associated high mobility group box)
- PRKAG2 (protein kinase AMP-activated non-catalytic subunit gamma 2)
- CUX1 (cut like homeobox 1)
- IL7R (interleukin 7 receptor)
- ADARB1 (adenosine deaminase RNA specific B1)
- ZMYND8 (zinc finger MYND-type containing 8)
- SEC24D (SEC24 homolog D, COPII component)
- RBMS3 (RNA binding motif single stranded interacting protein 3)
- FMN2 (formin 2)
- ASPH (aspartate beta-hydroxylase)
- RPS6KC1 (ribosomal protein S6 kinase C1)
- KRT81 (keratin 81)
- PGK1 (phosphoglycerate kinase 1)
- RPTOR (regulatory associated protein of MTOR complex 1)
- DENND1A (DENN domain containing 1A)
- TENM3 (teneurin transmembrane protein 3)
- RASAL2 (RAS protein activator like 2)
- IGFBP6 (insulin like growth factor binding protein 6)
- RABGEF1 (RAB guanine nucleotide exchange factor 1)
- LMNA (lamin A/C)
- PLOD2 (procollagen-lysine,2-oxoglutarate 5-dioxygenase 2)
- GTF2IRD1 (GTF2I repeat domain containing 1)
- MED13L (mediator complex subunit 13L)
- ARF1 (ARF GTPase 1)
- SLCO1B3-SLCO1B7 (SLCO1B3-SLCO1B7 readthrough)
- TFPI (tissue factor pathway inhibitor)
- RAB1A (RAB1A, member RAS oncogene family)
- DLG1 (discs large MAGUK scaffold protein 1)
- MSI2 (musashi RNA binding protein 2)
- ANXA1 (annexin A1)
- SPAG9 (sperm associated antigen 9)
- TNKS (tankyrase)
- ANXA2 (annexin A2)
- NUMB (NUMB endocytic adaptor protein)
- SERPINB6 (serpin family B member 6)
- RAD51B (RAD51 paralog B)
- CD59 (CD59 molecule (CD59 blood group))

Gene list: Bestatin (hydrochloride)_A-172
Bestatin (hydrochloride) perturbation in A-172 cell line (Tahoe Therapeutics)
